# Triple-Negative Small-Molecules Extra Terminal GSE95375 3

Organism: Homo sapiens
Source: Enrichr library RNAseq Automatic GEO Signatures Human
Set type: genes differentially expressed between conditions of a GEO RNA-seq study

Up-regulated or higher (250):
RP11-428G5.7, CTD-2521M24.4, MICOS10-NBL1, AF111168.1, WIZ, ZNF692, AC026348.1, HOATZ, PCDHGA4, CNN1, RAD51L3-RFFL, CDC20B, TTLL13, EIF4A1P5, PNPLA1, RP11-347C18.1, SLC23A1, CCN6, P2RX2, CTC-451P13.1, RP11-124L9.6, RP11-290L7.5, NOXO1, RP11-2I17.1, SLIRP-OT1,
JUND, SNTN, TTC36, RP11-293I14.2, NEK8, NCOR2, CTCFL, CTC-432M15.3, RP11-526A4.1, FAM186A, AC109486.1, TMEM190, ZNF474, MASP1, MCF2L2, BTBD2, HSPA1B, AC012513.4, PCDHGB8P, MYCBPAP, RP4-613B23.5, MIDN, RPSAP9, RP11-58E21.1, LINC02898,
RP1-274L7.4, RP11-763B22.3, TRPM6, LILRB5, GNG7, CATSPER3, PTPRVP, HMCN2, RP11-403I13.4, RP11-310N16.1, C8G, RP11-294O2.1, RP11-536L3.4, OR7E126P, B4GALNT2, ACTBP9, RP11-390M11.1, ZC3H11D, RP11-15G8.1, ASB11, AP002884.2, FAM221B, GOLGA6L22, DUSP8P5, ADIPOQ,
GFRA3, RP11-599B13.6, HLA-G, NPY4R, PAK4, AC006509.7, PCDHGA2, SLC7A5P2, DYDC1, UCP3, ADAT3, NOS2P3, RP11-244E17.1, MIXL1, OR13I1P, FABP2, FTH1P20, TBC1D26, CRYZP1, ZNF213, RP11-805F19.4, ONECUT3, RP11-568G11.4, MCCD1, SCRG1,
RP11-203I2.2, PFN1P8, CTC-281F24.3, KCNH6, PMS2P2, AL356585.2, EIF4EBP3, SPATA6L, SCN7A, PRR23C, RIMKLBP1, ACSM2A, SPATA32, RP1-121G13.3, FAM186B, RP11-382D8.5, PRH1-PRR4, AMER2, USHBP1, AL356585.1, DDX18P5, CEACAM8, GSTT4, KMT2B, RP11-983G14.3,
NPIPB3, CYP2B7P, CYP2T1P, PNPLA2, CHTF8, CCDC170, RPL21P119, IAPP, SLC2A3P1, CTC-429P9.4, ZER1, ANKRD20A19P, RTL9, HTRA4, GS1-309P15.4, ELMO1, TRIM73, CELA2A, RHBG, RP11-175B9.2, PRAM1, RPS3AP26, NUTM2B, RP11-393I2.2, NOTO,
CCDC38, MAB21L2, ADAMTS7P4, NRBF2P5, MYO9B, HTR2B, ANG, LA16C-431H6.6, RP11-100G15.12, PRDX3P1, ALG1L6P, AC074019.2, RP11-15J10.8, TSGA13, DMBT1L1, RP11-570L14.1, RFTN2, MOG, ANKFY1, RP11-737O24.3, COLEC11, RP11-574F21.3, PRH1, XXBAC-BCX105G6.12, RPL5P29,
RP11-274B21.13, KCND3, RP11-1012A1.4, ETF1P1, CTB-134H23.3, PGA3, TCN2, MPPED2, IGF1, RP4-701O16.5, RP1-89D4.1, GSTO2, SPATA21, LRRIQ1, TYRO3P, RP11-331G2.6, GUSBP3, RP11-44M6.3, RPS7P14, CH507-396I9.7, RP11-958N24.2, AGAP12P, ST8SIA5, FAM222A, ANKRD30BL,
SLC19A4P, MS4A10, AC074141.1, SLC3A1, ANXA2P2, FBXW12, RFX1, IL12RB1, APOBEC2, RPS20P22, ANGPT4, FAM163A, LOC102724594, AC129492.1, BRCC3P1, KIRREL3, PRPH2, CBFA2T2, AC093162.5, SRP72P2, IL5RA, LILRB4, RP11-561C5.4, HNRNPA1P10, C6orf163,
COLQ, FCER1G, RP11-177B4.1, RP11-140L24.4, HIF3A, CRIPTO, FAM153CP, NPIPA8, ABCC10, TMEM212, CFAP74, ERMN, EGFEM1P, SLC39A5, RP13-130D24.1, ASB4, RP11-274B21.12, SNORC, MARCKSL1P2, ALG1L13P, TMPRSS6, RP11-274B21.3, PLAC8L1, BCAS1, RIPOR3

Down-regulated or lower (250):
RP11-77K12.1, FSIP1, ZNF367, LRRC75A, ZNF271P, RP11-571M6.15, CD300LD, CSTL1, POC1B-GALNT4, RBM25, PSMC1P9, TEX30, COPS4, ZNF80, MADCAM1, CNIH1, RP11-745O10.4, FRMD1, ADSS2, CIAO2A, SCAMP1, CTD-2124B8.2, AC004813.1, RPL7AP6, EEF1A1P38,
SAA2-SAA4, ARL4A, SACK1A, TRMT13, RPL22, TBK1, FAM47E-STBD1, SAPCD1, SNRPEP4, C8orf44-SGK3, LYZ, MTIF2, RP5-1056L3.3, DNAJC19P9, PIGK, NMD3, TNFSF10, XPOTP1, RP13-1032I1.10, AB019441.29, NGDN, ZBTB45P1, RP11-287D1.3, RP11-75L1.2, CCNE2,
NPM1P46, NACA, RP1-199J3.5, RP11-146N23.1, RP11-903H12.5, PPA2, TMEM126A, SNRPE, AC012501.3, MAGEF1, IL12B, METTL18, CYBB, AC005943.2, MORF4L1P1, CEP57, SMG1P2, HYDIN2, AC007919.18, RPL5P1, GFM2, CYCS, RP5-878I13.1, GTF2IP11, ETFRF1,
MPHOSPH10, FAM27E3, HESX1, RP11-104D3.2, RPL35P5, HNRNPA1L3, C1D, MSL1, CIPC, UPF3AP2, CNBD2, PKMP1, AC010468.1, SP3, TOMM70, CFAP45, ISCA1P1, NPM1P24, GOLT1B, RP11-1070B7.1, SPATA31C1, MICOS10, AC003002.6, PPIAP11, DEPDC1,
RSL24D1, NPM1P39, MICOS10P3, RPL7P32, MTCO2P12, NSRP1P1, FOXH1, AC004453.8, TGFB2, PIGC, NPY4R2, DDX50P2, FTLP10, RP11-134F2.8, NR1D2, IFT20, FOXN2, GIN1, DCTN6, LSM5, TRMT10C, RAMAC, CLK1, RP11-553P9.1, DPP6,
H1-6, YWHAZP3, PRMT9, DUXAP7, CEBPZ, EIF3EP2, TMEM41B, COMMD3, PLAC1, GUSBP9, RPL4P4, RP11-405A12.1, KGD4, RP11-464D20.2, TRUB1, LSM12P1, RP11-423H2.1, GAPDHP62, YTHDC2, RPS11P6, RP11-114M5.1, SNRPFP1, RPS2P45, RP1-37M3.8, HSP90AA5P,
ATP5F1AP2, HMGN2P17, XPO1, TMEM167A, PADI4, ANAPC13, MRPS18C, TMF1, PRIM1, ZNF830, RP11-561B11.2, SCML4, AC010547.9, PTGIR, PPIG, RP11-927P21.5, BLOC1S5-TXNDC5, MEF2C, SMIM11B, ISY1-RAB43, HNRNPA1, ZCCHC10, DTWD1, ATAD1, LAMTOR3,
CTC-487M23.8, CTD-2410N18.5, PGGT1B, AL928654.7, SMARCE1, NEDD8-MDP1, PPIAP22, RP11-45M22.4, SEPTIN7, EML5, C5orf15, HNRNPH1, AC007318.5, RP11-343C2.9, LYSMD2, LIG4, TBC1D29P, PSMC1P1, NPIPA7, GJA9, PPP1R2, ERI2, KRT18P4, POPDC3, DCPH1,
THUMPD1, HNRNPDL, SLC18A2, ZBTB26, SMARCA5, SUMO1P3, KRT18P39, MOB4, IL4I1, AC107982.4, RP11-165H4.2, EBLN2, TIGD4, EEF1A1P7, HS3ST2, RIMBP3C, SARNP, COX20, RPS4XP16, EEF1A1P10, TRIM6-TRIM34, GOLGA8S, ZNF391, RP11-50D9.1, AP000295.9,
SLC25A46, TPRKB, TOPBP1, SERF1A, CCT2, CLCN3P1, TWF1, ATF1, RP11-729L2.2, ZNF20, TADA1, TXNDC2, MINAR2, SCOC, CH17-264B6.3, ASNSD1, GPN1, CASP6, RBM12, TMED5, MYNN, RP11-468E2.2, HSPD1P1, POLR1F, AP000568.2

Study: GSE95375
